Organism: Homo sapiens
Source: Enrichr library LINCS L1000 Chem Pert Consensus Sigs
Set type: genes differentially expressed after treatment with a drug or compound
Resource: https://maayanlab.cloud/sigcom-lincs/#/Download

Up-regulated or higher (234):
ABHD4, ABLIM1, ACAT2, ADGRG2, AGA, AIMP2, ALDH5A1, ALDH6A1, ALG5, ANG, ANK2, ANP32B, ANP32E, AP1AR, ARHGEF2, ASF1A, ASNS, ASPN, ASS1, ATF1, ATF4, ATRAID, B4GAT1, BAD, BCAT1,
BET1, BEX3, BPIFA1, CANX, CBS, CCNB1IP1, CCNB2, CD163, CD302, CEBPB, CEBPG, CFD, CFDP1, CHAC1, CLIC4, COL3A1, COQ9, CPE, CPVL, CREB1, CREB3L1, CSNK1A1, CSTA, CTH, CXCL12,
CXCL14, DCN, DDIT3, DDIT4, DDR2, DEK, DENND1B, DET1, DNAJC12, DOK5, DPH5, DPYD, DUSP12, ECH1, ECI1, EIF2S2, EIF4EBP1, EIF5, ENOPH1, ENPEP, EXOSC8, FAM86B1, FBLN1, FBLN5, FCGBP,
FGL2, FMO1, GALNT12, GAS1, GATM, GDF15, GIMAP4, GOLPH3L, GOT1, GRIA2, GUCY1A1, GULP1, HAUS4, HAX1, HDDC2, HERPUD1, HOXA5, HSPA13, IDH1, IFIT1, IFITM1, IFITM2, IFITM3, IFRD1, IMP3,
IMPA2, INHBE, ITM2A, JADE2, KDELR3, KHDRBS3, KRCC1, LAMA2, LIPT1, LMO4, LPAR1, LRRC17, LRRC8D, LUM, LY96, MAGI2, METTL18, MFAP4, MFAP5, MFF, MGAT2, MOCOS, MOXD1, MPC1, MRPL48,
MRPS16, MRPS18B, MRPS30, MSLN, MSRB2, MT1F, MTHFD2, MYH10, MYNN, NAT1, NCK1, NFIL3, NGRN, NMI, NOX4, NPY1R, NSL1, NUCKS1, NUPR1, OAS1, OLFML3, PBX1, PCGF2, PCK2, PCLAF,
PDE4D, PDGFRA, PDGFRL, PHGDH, PIGC, PLAC8, PLCB1, PLSCR4, PMS1, POSTN, PPP1R3C, PRIM1, PSAT1, PSPH, PTER, PTGIS, PTP4A1, PURA, PYCR1, RHOT1, RMI1, RNF130, RNF187, RRS1, RSL24D1,
S100A14, SALL2, SCNN1A, SEC24D, SEPHS1, SEPHS2, SERP1, SERPINH1, SGCE, SHMT2, SIAH2, SLC1A4, SLC1A5, SLC30A1, SLC38A1, SLC3A2, SLC67A1, SLC7A1, SLC7A11, SLC7A5, SMCO4, SNAPC5, SNUPN, SPATS2L, SPG21,
SPRY1, STC2, SUB1, SUCLG2, TCEA1, TESC, THBS2, TIMM9, TLR5, TMEM176A, TMEM176B, TMEM204, TMEM267, TMT1A, TNFAIP6, TOX, TPBG, TRIB3, TRIM14, TRIM8, TRPS1, TSC22D3, TSEN2, TXNDC9, UNC50,
USP1, USP7, VSIG4, XBP1, XPOT, ZCCHC8, ZFAND1, ZHX2, ZNF586

Down-regulated or lower (240):
ATP1B3, TGM2, LAMC2, INA, STK17A, NEFH, APOA2, ENC1, JUN, CEMIP2, NRCAM, RSRP1, CLCA2, TUBA1A, GLA, CGA, GPNMB, CXCL8, RIPK4, UBA1, GPRC5A, LYPD3, CHD4, PRKAR2B, SLC14A1,
ID3, PERP, APMAP, PI3, CYTH1, IL6, GNG11, CTSV, ZSWIM8, EMP1, COL18A1, MARCKSL1, GDI1, FOSL1, SCGB1D2, VAMP1, SON, ATP13A2, LAMB3, ULK1, CAV1, MMP9, CAV2, STX1A, TLN1,
PLXNB2, HES1, FHOD3, CROT, GLIPR1, SLC1A1, MMP12, FGFR3, RRAD, PFKP, EDN1, BMP2, ADRB2, EHBP1L1, GSTM3, TUFT1, PLCB3, PSME4, RABEP2, HK2, KDM3A, RHOB, SMAD3, TCIRG1, MCAM,
WNT5A, LGR5, NOTCH1, KRT5, CD19, PFKFB3, CD9, PGAM1, QPCT, KRT17, COL7A1, UBR4, FASN, CCL2, SCGB2A2, YWHAE, RAPGEF2, EPHA2, TUBB4B, EFNB2, PLOD2, GYS1, TAGLN, FLNA, STC1,
DUSP5, IER3, GMPR, TUBA4A, TNC, ZFP36, ABHD11, PDLIM4, ATP10D, LEPR, PLA2G15, EGR3, GBE1, VWF, PFKL, TUBB2A, TUBB3, TSC22D2, HSPG2, DLX5, COQ8A, PNKP, BIK, CXCL1, S100A7,
COCH, HSPA1A, JMJD6, ITGB3, GABRE, DNAJC6, DKK3, WDR1, IKZF1, VAV3, FOSB, TNFRSF25, SNAP25, CES1, CADM1, TBX3, DSP, NDRG1, F2RL1, TRPM4, TGFB1, ITGA5, CORO1C, SPOCK1, MYH9,
SRRT, POLR2A, MAFF, MAGEB2, PRAME, CAPZB, JUP, SMTN, CXCR4, TACSTD2, DLX2, EGR1, OXSR1, GOLGA8A, PLAUR, HSPA8, CAP1, CD44, MXRA7, GSTP1, SOD1, ESYT1, ZFC3H1, IRF7, MAST2,
CCN2, SDC4, SAT1, PGK1, INTS1, PIP5K1C, SH3BGRL3, HSD11B1, MAP4K4, VCL, PGF, MYLK, PILRB, IER5, MMP10, DHRS2, HMG20B, ATF3, SERPINB2, NRIP3, HGF, CKB, TPM4, EIF4G3, CAVIN1,
JUNB, MAP7D1, TM4SF1, KRT19, PRKCSH, NARF, TKTL1, PTHLH, DGKD, RUBCN, SLC25A14, IGF2BP3, TSPAN5, PVALB, DPY19L1, CCN1, ALDOA, ATG2A, ADM, SLC2A1, ITGAV, KDM2A, NR4A1, TGFBI, MYO9B,
KLF6, MET, SNRNP70, KRT14, DIAPH1, CTNNAL1, PHLDA2, ZYX, NLRP2, CSGALNACT1, SERPINE1, CSRP2, COL4A2, BCR, SEMA3C

Gene set: HG-6-64-01
